Organism: Homo sapiens
Source: Harmonizome dataset DeepCoverMOA Drug Mechanisms of Action
Set type: drug perturbation
Association: gene-small molecule associations by differential expression of gene following small molecule perturbation
Measurement: protein expression by mass spectrometry

High expression (100):
CELSR3 GVINP1 ZHX2 KMT2B TTLL4 ANKRD36C TTC8 BCL2L12 THEMIS2 ADCY9 ELAPOR2 ALG11 SP110 MLPH EIF4EBP1 HCFC2 LMBR1 RGS19 PKD2 DGKE PLEKHN1 NOVA2 SLC12A6 C2CD4C KCTD18
TNFRSF21 GNAZ MTR RNF13 ZNF275 C1orf50 ENGASE PLEKHH3 DOCK10 BAG4 LEPROTL1 ATG2A SLC29A2 PLSCR3 FCHO1 BTBD7 FBXO46 ZNF440 BID TMC4 ZNF696 C6orf62 RALGAPA2 BMP4 CHM
SBNO2 NR1D2 AMD1 MAP1LC3B2 RFK UBE2W CMTM6 RAP1B OPA3 TNFSF9 PHF13 TINF2 FGFR1OP2 MAN2A2 RPP21 PCGF3 HELB SYNE4 SVBP FANCB MAFK TINAGL1 ERBB3 RAPGEF5 HRH1
SLC6A6 TMEM135 CCSER2 CPEB4 PPP2R3C CASP4 FBXL19 F2RL1 SLC35A3 MARCHF7 IER3IP1 DNAJC14 ODC1 KSR2 AKT1S1 MTUS2 OTUB2 XIRP2 KLHDC3 CDC42EP3 ANKH APOB APBA3 CCNYL1 CNTLN

Low expression (100):
SMYD5, BIRC2, CHURC1, ZNF444, ATXN7L1, RNF126, ATP8B1, PLEKHA2, PCDH1, NHSL1, MEGF8, UBE3B, IGFBP2, PACSIN1, NDFIP2, FBXL8, GPAM, MT1X, DAPK1, MFSD6, ZNF397, WTAP, PITX2, MT2A, WASHC3,
COL11A1, PRDX4, TYSND1, ARHGEF40, ZNF799, RAB5IF, C1orf52, FAAH, MCM9, POFUT4, SGCE, RASSF7, ANAPC11, MMACHC, MT1E, CRTC3, KMT5C, MSLN, FLYWCH1, DERPC, ACTBL2, COL13A1, ROGDI, MAX, EPM2AIP1,
DUSP14, MCRIP1, JPT2, HINT3, SLC23A2, SRSF9, TFAP4, DERA, RPS6KC1, CALCOCO1, CBLC, MOSPD3, ZNF814, SRPX, SIGIRR, GEMIN8, PIP5K1C, CRTC1, LRFN3, TRIP11, DIP2C, FER1L5, TBC1D20, FLNB, SHROOM1,
SYN2, ZNF490, TMEM177, TMEM106C, NEBL, TACC3, LAMA3, BIRC6, FTL, MED22, CCDC158, JUN, FIRRM, SEMA3B, LYST, CCNA1, BLOC1S3, CYB5D2, HAUS7, PDLIM1, CTHRC1, BLOC1S4, SUPT3H, BKGD, CALB2

Gene list: AT 406
Link: https://pubchem.ncbi.nlm.nih.gov/compound/25022340
